laminin 44342165 human GSE24716 sample 3502
Homo sapiens, Enrichr library Drug Perturbations from GEO

Study: GSE24716
Set type: genes differentially expressed after treatment with a drug or compound
Resource: http://www.ncbi.nlm.nih.gov/geo/

Up-regulated or higher (332):
ACTG2 ADAM19 ADAMDEC1 ADAMTS12 ADAMTS13 ADM ADORA2B ADRB2 AHNAK2 AHR AMELY ANGPT2 ANXA1 ANXA2 ANXA2P2 ANXA5 APLP1 APOD ARC ARHGAP29 ARPC1B ARSA ARSJ ASPA ATP6V1E1
ATXN1 B3GALT4 B4GALNT1 BAALC BECN1 BHLHE41 BNC2 BSPRY C3AR1 C6orf15 CA12 CACNG2 CAMK2N1 CAPG CAPRIN2 CARS1 CAV1 CAV2 CAVIN1 CAVIN3 CBL CBLN1 CCDC70 CCL14 CCL27
CCN1 CCND1 CD38 CD44 CD59 CD93 CD99 CDC42EP3 CDC50B CDCP1 CDH18 CDK2AP2 CEBPA-DT CER1 CHP2 CHRNA1 CHRNA9 CHST2 CLCF1 CLIC1 CLIP2 CLSPN CNIH3 CNN3 COL9A3
COXFA4L2 CRIM1 CRIP2 CRX CRYBG1 CSF2RB CUZD1 CYRIA DENND5B DNMBP DUSP4 DUSP5 DYNLT3 DYSF ECM1 EFHC1 EFNB2 EGR1 EHD4 EMP1 ENC1 EPCIP ERC2-IT1 ERVH-6 ESRP1
ETV3 FABP2 FGD6 FGFR3 FMO4 FOSL1 FOXJ1 FOXN1 GABBR2 GAGE1 GAP43 GIPR GLIPR1 GLRA1 GLRX GMIP GNG11 GP9 GPR3 GPX3 GRIK3 GRIN2A GUCA2A H2BC12 HBEGF
HCRT HRH4 HS3ST2 HSD11B2 ID1 ID3 IER3 IFITM2 IFITM3 IGF2BP2 IGKV1D-8 IL11 IL36R IL4R ILK IQGAP1 ISG20 ITGA3 ITGA6 ITGA7 ITGA8 ITPKB JAG1 JUN KCNF1
KCNJ2 KCNMB4 KDELR3 KDR KHDC1L KHDRBS3 KIAA1549L KIF21B KLHL11 KRT18 KTN1 L1CAM LBH LECT2 LGALS1 LGALS3 LIMS1 LIPG LMNA LMX1B LOC100127972 LOC100289775 LOC101929550 LPL LRRC75B
LRRC8E LY96 MACF1 MC5R MCTP1 MEA1 MICA MIR22HG MTCL1 MTMR11 MTRF1L MVP MYOF NAA11 NDRG1 NEFL NID2 NKG7 NKX2-8 NME8 NMI NPAS2 NPC1L1 NPPB NPTX1
NT5E NTSR1 NUAK1 NUAK2 NXF3 NXPH3 OLFML2A OPN1SW OR2J3 OSMR OVOL1 P4HA2 PADI3 PADI4 PALLD PARP11 PDLIM2 PDP1 PENK PERP PFKFB3 PGC PI3 PKIG PLAUR
PLCD1 PLEKHH3 PLIN1 PLIN3 PLP2 PLS1 PMEPA1 PMP22 POM121L4P POU4F2 PRDM8 PRKACG PRO2012 PRSS23 PSG2 PTPN14 PTPRN2 PXN PYGB RAB31 RASL10A RAVER2 RBM47 RBMS3 RDH5
RDH8 RGS17 RGS20 RGS4 RRAS S100A10 S100A11 S100A4 S100A6 SCN2A SDC2 SDC4 SEC14L3 SEMA3A SERPINA7 SERPINB10 SERPINE1 SERPING1 SERPINH1 SERPINI1 SGK1 SH2B3 SH2D3C SH3BGRL3 SH3TC2
SHROOM2 SKI SLC17A4 SLC18A3 SLC1A3 SLC22A11 SLC22A4 SLC2A14 SLC2A3 SLC35G2 SLC45A2 SLITRK3 SLN SMAD7 SNED1 SORL1 SPATA6L SPP1 SPRY1 SQOR SRPX2 STAG3L1 STBD1 STC1 STK17A
SYNE3 TAGLN TAS2R1 TCIM TCTN2 TEX15 TFPI2 TGFB1I1 TGIF1 THBS1 TIMP1 TMEM158 TMEM176B TMEM209 TNC TNFRSF12A TNMD TNNI3K TRAM2 TRPM8 TSPAN5 TTTY1 TUBB6 UBN1 ULBP1
VAV1 VAV3 VGF VWA5A XDH ZNF264 ZNF528

Down-regulated or lower (268):
CRTAP, FBXL4, BBS7, FCN3, JADE3, A2M, ALCAM, USP36, CCDC102B, TUBB4A, RAPGEF4, CCDC69, PPP3R1, ZNF180, MYH3, SLC12A1, SPARCL1, DAAM1, CREB5, MORC3, NSUN6, TAF1A, PHOX2B, WNT11, METTL2B,
FHIT, H3C3, RUBCNL, MEIS2, FILIP1L, MACROD1, SEMA3C, TLR3, EHHADH, NDUFB2-AS1, IQCH, DPY19L1P1, ATAD2B, CXCL14, CARF, HSD17B6, BDNF, KLRK1, BTBD18, CFI, RAPSN, KCNN2, PPIP5K1, EDNRB, ZNF529,
ZNHIT6, MANSC1, METTL8, PLAAT1, RIN2, LZTS3, DIPK1A, RPGRIP1L, COL15A1, H4C5, GCA, APBA2, SMAD1, TMEM38B, CCN6, BAZ2B, MRPS18C, ZNF551, RASGRP1, ZNF230, SLC6A16, FGF2, MEIS1, HHAT, CPE,
HOXC10, SNX29P2, SEMA3G, KLRC4, KLHL5, ZNF304, SLC25A10, GPR63, COL5A2, IMPACT, ID2B, CDT1, GPATCH1, MAN1C1, CLGN, RPS6KA5, DNAJC12, H2AC16, CLEC16A, CEP83, MTCL2, PER3, KCTD12, COQ8A, ST8SIA5,
PSTPIP2, CCDC88C, NTS, ADD3, SPATA7, PIPOX, FAM149A, DDX25, XYLT1, LOC100420758, TRMT13, NAIP, TLR5, KLF11, PMCH, ZNF41, CNGA3, DUSP10, ARG2, ACKR3, DENND1B, GPRASP1, POLR1F, LTBP3, RGS16,
DENND4A, CD55, NRN1, ZNF557, SERPINA3, SLC4A10, SOX4, FAT2, PLGLA, MYB, LIMCH1, LRP2BP, SLC5A3, ACTR3B, LINC00597, PBLD, TMEM100, SNX16, DOP1A, ZNF442, RNF128, ACSL1, FKBP10, NCALD, MATN2,
PIBF1, ZNF701, DEPTOR, ZNF571, SYT17, P2RX7, SUV39H2, LRRC37A4P, SCAI, ZBTB3, PRR5L, NCAN, DCLK1, DIS3, IPO8, COL4A5, DFFB, ZNF213-AS1, DDX51, TECTA, CYB5A, SYCE1L, SLC38A1, THBS2, SPAG16,
NFIX, SIK1, MAB21L1, NAP1L3, CD19, RAB40AL, GTF2F2, SOCS6, ATP6V1G2, ZBTB10, PLCB4, CDH6, ADA, LPAR6, TMA16, ID4, CLCC1, CPEB3, TMPRSS3, HS3ST3A1, OSR2, MCM3AP-AS1, HLX, KLRC1, PELI2,
NR2F1, ZNF267, ELAC1, CNNM1, PDGFD, GAB2, VWA8, AKIRIN2-AS1, CDH12, PLP1, ZNF165, HOXC6, FOXRED2, PRMT8, NUBPL, CSPG5, ABCA8, IL13RA2, GMCL1, MYOM2, PRPF39, C1RL, GUSBP15, PODXL2, TXK,
HAND2-AS1, ANP32A-IT1, PPP3CA, LOC652147, HLA-DRB3, SLC6A15, HIVEP1, FAM106A, NLGN1, MYC, BMP2, ZNF107, BEAN1, IGFBP7, LYPD1, TMEM123, MLLT3, DNAJC15, H3C2, SRD5A3, CLASP2, ZNF652, CD302, ZNF322P1, CAMTA1,
TRAPPC13, ABHD18, CD24, LOC100509911, LALBA, LOC157562, AZU1, EGR2, ASIC1, LIME1, SUSD5, SERINC5, TRDV3, TTTY2, GEMIN8, SRY, KLRC3, SCRN3
